Organism: Homo sapiens
Source: Harmonizome dataset Tahoe Therapeutics Tahoe 100M Perturbation Atlas
Set type: drug perturbation
Association: gene-drug perturbation associations by differential expression of gene following drug perturbation
Measurement: gene expression by RNA-seq

Increased expression (100):
PABPC1 MYH9 SOD2 IGFBP3 ZCCHC7 COG5 TTC3 SERPINE1 ATP13A3 BIRC6 GOLGA4 GDF15 CALU SPAG9 KMT2C AKAP9 TRIO ZFAND3 RABGEF1 MSN WDR43 GPC6 PTBP3 NAP1L1 EIF1
RAB1A MDM2 PSME4 ITGAV ANKRD11 ADAM9 WAC CDK13 RAP1B ANKRD17 SPARC GFPT1 VMP1 MAP3K2 ARRDC3 CADM1 RPS6KC1 PPP1R15B ZFP36L1 MARCHF6 PIK3C2A HELZ SRPK2 VIM TM9SF2
RALA RB1CC1 FOXO3 PTK2 BAZ1B PLK2 KCNMA1 RNF220 EML4 AGAP1 CHD1 UBA6 SBF2 LRRC59 DENND4C HYCC2 MINDY2 YME1L1 SEPTIN9 UGCG KDM6A FNDC3B LRRFIP2 ADAM17 FMNL2
DYRK1A IRS2 RHEB GIGYF2 IBTK AKT3 SND1 NOP58 CTBP2 UACA GOLGA2 HNRNPA1 KPNB1 FNBP4 UBE2H ARIH1 BHLHE40 PPIG COPA TM9SF3 SPTY2D1 LTN1 ARFGEF2 DLG1 ATXN2

Decreased expression (100):
- ASPH (aspartate beta-hydroxylase)
- TXNRD1 (thioredoxin reductase 1)
- CD44 (CD44 molecule (IN blood group))
- HSPA5 (heat shock protein family A (Hsp70) member 5)
- GAPDH (glyceraldehyde-3-phosphate dehydrogenase)
- TMSB10 (thymosin beta 10)
- NAMPT (nicotinamide phosphoribosyltransferase)
- MX1 (MX dynamin like GTPase 1)
- STAT1 (signal transducer and activator of transcription 1)
- TFPI (tissue factor pathway inhibitor)
- RPS2 (ribosomal protein S2)
- RIGI (RNA sensor RIG-I)
- DCBLD2 (discoidin, CUB and LCCL domain containing 2)
- PARP14 (poly(ADP-ribose) polymerase family member 14)
- GLIS3 (GLIS family zinc finger 3)
- TSHZ2 (teashirt zinc finger homeobox 2)
- IFIT3 (interferon induced protein with tetratricopeptide repeats 3)
- PDE4D (phosphodiesterase 4D)
- POTEF (POTE ankyrin domain family member F)
- HSP90AA1 (heat shock protein 90 alpha family class A member 1)
- SLC7A11 (solute carrier family 7 member 11)
- KYNU (kynureninase)
- FTL (ferritin light chain)
- RAI14 (retinoic acid induced 14)
- CP (ceruloplasmin)
- CENPF (centromere protein F)
- HSP90B1 (heat shock protein 90 beta family member 1)
- RNF213 (ring finger protein 213)
- NRP2 (neuropilin 2)
- IFIT2 (interferon induced protein with tetratricopeptide repeats 2)
- CXCL8 (C-X-C motif chemokine ligand 8)
- RPS6 (ribosomal protein S6)
- PLOD2 (procollagen-lysine,2-oxoglutarate 5-dioxygenase 2)
- OSMR (oncostatin M receptor)
- SP100 (SP100 nuclear body protein)
- SLFN5 (schlafen family member 5)
- HMGB1 (high mobility group box 1)
- YWHAZ (tyrosine 3-monooxygenase/tryptophan 5-monooxygenase activation protein zeta)
- IFIH1 (interferon induced with helicase C domain 1)
- IFI44L (interferon induced protein 44 like)
- ASPM (assembly factor for spindle microtubules)
- RPL38 (ribosomal protein L38)
- CDCP1 (CUB domain containing protein 1)
- ZC3HAV1 (zinc finger CCCH-type containing, antiviral 1)
- MAP1B (microtubule associated protein 1B)
- XAF1 (XIAP associated factor 1)
- IMMP2L (inner mitochondrial membrane peptidase subunit 2)
- IFI16 (interferon gamma inducible protein 16)
- DDX60L (DExD/H-box 60 like)
- ZSWIM6 (zinc finger SWIM-type containing 6)
- OAS2 (2'-5'-oligoadenylate synthetase 2)
- SAMD9 (sterile alpha motif domain containing 9)
- EXOC4 (exocyst complex component 4)
- RRM2 (ribonucleotide reductase regulatory subunit M2)
- TUSC3 (tumor suppressor candidate 3)
- GCLM (glutamate-cysteine ligase modifier subunit)
- RPL37A (ribosomal protein L37a)
- CREB5 (cAMP responsive element binding protein 5)
- RPS8 (ribosomal protein S8)
- HSPB1 (heat shock protein family B (small) member 1)
- DGKI (diacylglycerol kinase iota)
- S100A10 (S100 calcium binding protein A10)
- TUBA1B (tubulin alpha 1b)
- IFITM3 (interferon induced transmembrane protein 3)
- EPSTI1 (epithelial stromal interaction 1)
- IL6 (interleukin 6)
- IFI44 (interferon induced protein 44)
- SQSTM1 (sequestosome 1)
- SLC4A4 (solute carrier family 4 member 4)
- RPL12 (ribosomal protein L12)
- SAMD9L (sterile alpha motif domain containing 9 like)
- PPIB (peptidylprolyl isomerase B)
- VCAN (versican)
- MTAP (methylthioadenosine phosphorylase)
- DOCK10 (dedicator of cytokinesis 10)
- TLN1 (talin 1)
- MT2A (metallothionein 2A)
- NLGN1 (neuroligin 1)
- EGR1 (early growth response 1)
- FOSB (FosB proto-oncogene, AP-1 transcription factor subunit)
- NQO1 (NAD(P)H quinone dehydrogenase 1)
- UGDH (UDP-glucose 6-dehydrogenase)
- OAS3 (2'-5'-oligoadenylate synthetase 3)
- NAV3 (neuron navigator 3)
- RPLP1 (ribosomal protein lateral stalk subunit P1)
- PTGR1 (prostaglandin reductase 1)
- DNAJA1 (DnaJ heat shock protein family (Hsp40) member A1)
- IFI6 (interferon alpha inducible protein 6)
- ANLN (anillin, actin binding protein)
- EHBP1 (EH domain binding protein 1)
- RPL19 (ribosomal protein L19)
- OASL (2'-5'-oligoadenylate synthetase like)
- JUN (Jun proto-oncogene, AP-1 transcription factor subunit)
- TRIM56 (tripartite motif containing 56)
- CCT5 (chaperonin containing TCP1 subunit 5)
- HERC5 (HECT and RLD domain containing E3 ubiquitin protein ligase 5)
- GBP1 (guanylate binding protein 1)
- LGALS1 (galectin 1)
- DSG2 (desmoglein 2)
- HLA-B (major histocompatibility complex, class I, B)

Set: Atazanavir (sulfate)_A498
Atazanavir (sulfate) perturbation in A498 cell line (Tahoe Therapeutics)
